Organism: Homo sapiens
Source: Enrichr library Gene Perturbations from GEO
Set type: genes differentially expressed after knockdown, knockout, mutation or overexpression of the named gene
Resource: http://www.ncbi.nlm.nih.gov/geo/

Up-regulated or higher (315):
AARS1 ABHD14B ACTB ACTR2 ADAR ALDH18A1 ALOX5AP AMD1 ANKRD36B ANXA1 ANXA6 AP2M1 APBB1IP ARHGEF18 ARID1A ARL4C ARPC2 ASS1 ATP2A3 ATP5MJ AZIN1 B2M BANF1 BEX1 BEX3
BRD2 BUB1B BUB3 BZW1 C12orf57 C6orf62 C9orf78 CAP1 CAPRIN1 CD164 CD1A CD1B CD1C CD1E CD2 CD247 CD3D CD83 CD99 CDC25B CDK2AP1 CDK6 CFL1 CHD1 CHMP4B
CHTF8 CIB1 CNBP CORO1A COX6C CRNDE CSK CTCF CTSG DCAF6 DCK DCTN3 DDB1 DDX5 DDX6 DHFR DHX15 DHX9 DLEU2 DNAJA1 DNTT EDEM1 EEF1A1 EEF1B2 EIF1
EIF4A3 ETS1 ETS2 F8A1 FAM133B FAT1 FBLN2 FEN1 FLNB GABARAPL2 GANAB GAPDH GFRA1 GLRX GLUL GLYR1 GRAP2 GSE1 GTF2IP1 GYPC H1-0 H1-10 H3P6 HCLS1 HDAC1
HLA-A HLA-B HLA-C HLA-G HLTF HMGN2 HMMR HNRNPAB HNRNPC HNRNPF HNRNPK HNRNPR HTATSF1 ICAM3 IDH2 IFITM1 IFITM2 IGF2R IGFBP2 IL2RG IL32 ILF2 IRF2BPL IRX3 ITK
ITM2B ITM2C KCNAB2 KHDC4 KIF15 LAPTM5 LASP1 LCK LCP1 LOC728825 LRRC47 LSM4 MAD2L1 MAD2L2 MALAT1 MARCKSL1 MAT2A MCM2 MCM3 MCM5 MCM7 MEA1 MIEN1 MIF MIR1244-3
MLEC MLF2 MRPS21 MSN MT-CO2 MT-ND2 MT-ND3 MTHFD2 MYH9 MYO7B NBPF10 NBPF11 NBPF14 NBPF15 NBPF20 NCOA4 NEDD8 NETO2 NHERF1 NONO NOP53 NTPCR NXT1 OPHN1 P2RY8
P4HB PABPC3 PAIP2 PALM2AKAP2 PAXIP1 PCNA PFDN5 PFN1 PGAM1 PIK3R1 PKD1P1 PMAIP1 PMEPA1 PNN POLR2J POLR2L POM121C PPIA PPIB PPP1R15B PRKAR1A PRKCB PRKCH PRKCSH PRPF19
PSAT1 PSMB8 PSME1 PTGES3 PTMA PTMAP5 PTTG1IP PXYLP1 RACGAP1 RAD21 RAG2 RASSF5 RBBP4 RBM48 RBMX RCC2 RCN2 RFC4 RNASEH2A RPL13A RPL19 RPL22 RPL22L1 RPL3 RPL32
RPL4 RPL9 RPLP0 RPLP0P6 RPLP1 RPN2 RPS19 RPS2 RPS23 RPS27 RPS29 RPS3 RPS4Y1 RPS5 RPS8 RPS9 RRM2 RTL6 RTN4 SACM1L SASH3 SDR39U1 SELL SEPTIN1 SEPTIN6
SH2D1A SH3BGRL3 SHISA2 SLBP SLC25A46 SLC25A6 SLC38A2 SLC7A5 SMC2 SMIM24 SNHG1 SNHG19 SNHG6 SOX4 SPNS1 SRP14 SRPK2 SRPRA SRSF3 SRSF6 SSR4 STARD7 STING1 STIP1 STK39
SUPT16H SURF4 TAGLN2 TCF7 TFRC TMED2 TMEM123 TMEM14C TMEM250 TMSB10 TMSB4X TOP1 TOP2A TPT1 TRAC TRAV20 TRBC2 TRIM28 TRMT5 TTF1 TUBB TYMS UBC UBE2C UBR7
UHRF1 UNG USP1 VAT1 VPS37B WT1 YBX1 YME1L1 YTHDF2 YWHAZ ZCCHC8 ZNF22 ZNF689 ZNF91 ZRANB2

Down-regulated or lower (285):
MID1IP1, NDUFC2, GTSF1, STARD3NL, ATP5F1E, MDH2, RPS16, RPL36, RAD23A, RPS27A, SERF2, RPL14, NKX3-1, PSMC1, GMPR2, NSMCE1, PSMA3, MRPL3, SNURF, CHCHD2, PSMB1, MT-ND4, COX7B, ANP32B, NME1-NME2,
TMX2, WDR12, DTX1, PSMB4, TUBB4B, NHP2, GSTO1, CCT2, ECI2, SLIRP, DAP3, TALDO1, DBF4, ATIC, ARPC3, H4C3, RPS20, EIF3I, ITM2A, UBB, EEF2, HMGN1, HINT1, DYNLL1, VIM,
RGPD5, METTL5, DHCR24, DBI, SF3B5, HIKESHI, SNRPD3, SSBP1, SNRPF, NDUFAF2, HHIP, PNMA8A, CMPK2, TOMM5, UQCRQ, PPID, ATF4, IMP4, SNRPD2, LARP1, TMEM126B, MRPL32, TXN, COXFA4, PDCD2L,
VDAC2, ABCB10, PSMA6, TXNDC17, ATP5MG, PSMA5, KDM5D, ERH, SLC25A3, COX8A, CDKN3, EBPL, EXOSC8, RUVBL2, MRPS24, TMED8, STUB1, IMPDH2, NDUFB4, BAG6, HPF1, JPT1, CDC123, EIF1AY, RPS13,
BZW2, RPS17, EIF3D, YBX3, TMSB15A, ECD, PSMB3, PARK7, GNG5, COX7C, POLD2, MCUR1, GBE1, TMEM126A, RPL17, CCNG1, RPL7, PTTG1, MMADHC, KPNA2, RPS24, BOLA2, CSDE1, SCD, MSMO1,
CKS2, RPS26, NDUFA9, LYAR, NDUFAB1, UAP1, PRDX1, NIT2, MRPL37, MLLT11, COA6, FBL, MAPK6, TXNDC5, RAC1, IARS1, HHIP-AS1, CSNK2B, PSMA4, PRC1, PKM, GOT2, RPF2, NACA, TMPO,
TOMM6, RUMY4, RARS1, ACAT2, TUBG1, MRPL22, TOX, RPL24, RPL26, BCHE, EMC4, HMGCR, ATP5ME, SERBP1, FTL, EIF3E, NOP10, TXLNGY, MND1, NUDT5, KRTCAP2, KARS1, SOD1, GTF3A, CLPTM1L,
PUDP, CDC20, SNRPG, LAP3, DANCR, HSPE1, POMP, RPS14P3, PSMA1, PFN2, NOL7, ATP5PO, RPSA, NDUFB11, CIAO2B, TPRKB, NDUFC1, ELOB, GTF3C6, NDUFB9, MZT2B, NDUFS5, RTRAF, RPS7, FDFT1,
RPL21, EEF1A1P9, BNIP3L, RPL12, VBP1, TAF7, TOMM7, CHI3L2, NDUFA6, NDUFA12, CCT4, PAICS, RPL39, EBNA1BP2, MTX2, HSPH1, SPCS1, ID1, TMEM97, FTH1P5, IGLL1, FAU, HMGCS1, CENPW, RPL11,
RAB33A, RANBP2, GARS1, SUGT1, EIF3CL, PSMA7, TBCA, RPL35, MRFAP1, GYG1, FDPS, MTPN, EIF3H, CACYBP, UCHL3, PSMB2, UFD1, LBR, ASF1A, NDUFS6, HIRA, PTDSS1, RPL35A, MT-CO1, YWHAQ,
GAS2, RPL7A, ARHGDIB, PSIP1, UQCRC2, UBE2E2, GCSHP5, PSMD14, OAZ1, RAB5IF, EPDR1, PSMB7, NME1, ATP5MK, ADSL, SPAG5, NDUFAF4, COX7A2, BOLA3, NUP37, CKS1B, EMG1, SEM1, IDI1, FABP5,
CISD1, C1QBP, TIMM10, ATP5F1B, AP3S1, NSA2, CCNH, PSMB6, MRPL47, EIF3K

Gene list: PSIP1 Deficiency human GSE7508 sample 660
Study: GSE7508
